Organism: Homo sapiens
Source: Enrichr library LINCS L1000 Chem Pert
Set type: genes differentially expressed after treatment with a drug or compound
Resource: https://clue.io/

Up-regulated or higher (76):
RAB11FIP2, RBM15B, PODXL, CCL25, MFSD1, VAPB, DNAH9, ATPAF2, GRTP1, PREPL, SLC30A10, PCLAF, CACYBP, POLE2, CEP135, FAM13B, ADCY2, HEMK1, GREM2, DCAF10, GSTZ1, NOLC1, PKP3, EPOR, ASRGL1,
ATP2C1, CHKB, UBQLN2, CDADC1, BAP1, LEPR, NRSN2, PLCB3, PRKAG2, C2CD5, SLC27A3, POLR2J, SRGN, CRB1, ABCD3, SRC, NRTN, GRID2, SLC22A5, POLR3F, GABRA3, LOC100508797, PYGL, FOXRED2, SPPL2B,
ANP32A, EHD2, BAIAP3, CYP2A6, MAIP1, ADH5, CYB5B, TSEN2, CROCC, CD74, C5, ASMTL-AS1, PLS3, NMT1, KIF5B, CPED1, AP3S2, RADX, DUSP7, CDH3, SNAPC3, GADD45A, MYOZ1, SQLE, TRIM13,
SNCA

Down-regulated or lower (75):
AMDHD2, PUS7L, ARID4A, DNAI2, AAK1, STX1A, ITIH4, PRPF4, VPS26C, ALDH18A1, TDRD3, PDS5B, TAFAZZIN, ARHGAP35, EPS15, DDX17, RUVBL1, CENPC, AICDA, ARHGEF10, PRPF18, CLN8, YRDC, AMACR, FAM234B,
NOX4, XBP1, SEC61A2, ARRB2, CACTIN, MLX, ZSCAN12, ATP8B4, GTF3C2, ASMT, ELK4, HFE, SEC22B, NRG1, DNTTIP2, FPGS, BCL2L1, ATRX, FOXM1, ATAD2, LCK, ARHGAP19, PGRMC1, C2orf72, PKLR,
EHD2, BHLHE40, AKR7A3, NRXN3, RREB1, SNTB2, MELK, NUDT21, PPAN, CADM4, KIR2DS3, ZNF232, ASAP2, CYP2A7P1, CUL9, ZNF451, EML3, ABCC6, IL13RA1, CDC42, EIF4B, IL16, CDC16, LINC01565, DSP

Gene set: CPC006 OV7 6H-tyrphostin ag 1478-56.78
